Organism: Homo sapiens
Source: Harmonizome dataset LINCS L1000 CMAP CRISPR Knockout Consensus Signatures
Set type: gene perturbation
Association: gene-gene associations by differential expression of gene A following perturbation of gene B
Measurement: gene expression by L1000 assay

Increased expression (248):
PCNA, SNAP25, PROM1, TBX2, CNPY3, ADM, MEF2C, TNC, PADI2, HOPX, NEFH, CXCL8, CHI3L2, CXCL5, KYNU, KRT7, BID, IFI44L, TM4SF1, SERPINB2, RARRES1, NTS, EFHD1, IARS2, BBOX1,
KRT81, PLK1, RCAN1, TPM2, ACTA2, VSNL1, LXN, FLRT3, CEMIP, CYBA, DHRS3, SLC1A1, IFI44, PIP, RGS10, LY75, ENPP2, SCGB2A2, PAMR1, CYB5R2, CDCA4, FABP7, AQP4, NPR3, STAC,
NQO1, NEBL, MX1, LBH, HBD, GABRP, LRRN3, DNAJB9, PLIN3, EVI2A, ABCG2, IFITM1, PLK2, DKK1, INHBB, GJA1, IFIT1, ARMCX2, EFNB2, ANO10, ANXA6, DDX11, WIF1, RCBTB2, GALNT14,
NOTCH3, AK5, CHGB, HEBP2, IVNS1ABP, RTN2, CYP26B1, CYRIA, NME4, F3, CCK, LMO2, CYP1B1, ID3, DAXX, SRC, SNRPB, SMOX, PDE4B, SYT1, GRIA2, LTF, RGCC, STMN2, GNG4,
MYBPC1, TMEM47, CLDN10, NCAN, OXA1L, KLK6, DPYSL4, BCL11A, DDX10, DRC9, SERPINB1, DHRS9, CHMP5, FGF13, TMEM243, SORBS2, CIAO3, OXTR, VLDLR, PLPP3, PRKCQ, ZMAT3, B3GNT2, AKR1B1, FXYD5,
FHL1, SALL1, ATP2B1, KCNJ2, TXNDC9, PLCD1, CCNB1IP1, PIN1, SMARCA1, LRP2, SLC2A3, S100A9, TRIM2, STC1, S100A7, GINS2, CYB561, GPR37, CXADR, ATRN, ANXA2, DNTT, SLC47A1, SNX5, SCGB1A1,
CD59, BAALC, GSTO1, DUSP2, CREB3L2, IKBKE, GLIPR1, SMAD3, IDH2, DHCR7, LEPR, TSPAN5, GALC, SLC6A14, TIMM8B, SLC35G2, STC2, CA11, GLRB, KRT23, WNT5A, SELENOW, DBNDD1, NR1H2, MAB21L1,
CXCL1, VNN1, H2AC6, TAGLN3, NES, NUDT11, NPY, PSMB8, ELK3, COG7, VEGFA, ANXA2P2, ANGPT1, ITGA4, SLC5A6, SOX9, RPP40, POLE2, LY86, FST, PAPPA, HAUS4, TPM4, HMGA1, CDHR1,
ESRRG, ACOX3, MICA, SNAPC1, CEP15, ZIC1, TESC, ARHGEF28, KCNJ16, NRGN, ASTN2, BDNF, TMEM100, IPCEF1, KDM5A, SYNJ2, IL1RN, ARPC5, NAB1, NSG2, SCARA3, LDB2, ICAM2, COX4I1, GPC1,
GTPBP8, ALPL, DOK5, DUSP5, MRPS16, UST, RMND1, S100A8, CLEC11A, DNAJC6, FGF1, INSL4, OLFML3, GCLM, KLF10, GDI2, CLU, KRT15, MAP3K5, PHF11, ITPA, SEC14L2, PITX3

Decreased expression (248):
CHP1, MAGEA3, ASPN, AEBP1, FABP4, DNAJA3, LEF1, C1R, F13A1, CTSK, TMT1A, CD163, MAGEA12, PLA2G2A, GPNMB, TMEM176B, SPINK1, MICAL2, WT1, KRT18, EPCAM, DCN, CXCL9, PTGIS, FRS2,
BEX3, NUSAP1, FBLN1, RNASE1, COL14A1, SCUBE2, CILP, STIP1, COMP, DHRS2, TPSAB1, CXCL10, TPD52, COL15A1, PDGFRL, TCEAL9, PLA1A, C1QA, SORL1, SNX10, IRS2, C3, MFAP2, MITF, BTG2,
MMP2, HSPA1A, OGN, NOTCH2, COL11A1, C1S, SLC7A8, GCH1, MMP13, MFAP5, C1QB, ESRP1, SLIT2, RNF19B, LRRC15, GDF15, ISLR, TGFBR2, PEG10, ALOX5, RARRES2, SNAI2, ITGA6, SERPINE2, CCN5,
ITGAM, CLGN, CCP110, ADH1B, COL5A1, MCOLN3, ANKS1A, PJA1, STK10, CRISPLD2, TFF3, CFD, SOBP, APOA1, ARG2, FADS3, PPP1R13B, MAF, RXRA, THBS4, MAOA, WARS1, HERC2, TRIO, BCHE,
TGOLN2, LUM, CPT1A, GMPR, SLC6A8, SERINC5, ANXA4, VCAM1, NPL, TSPAN8, TAX1BP3, SPON2, GOLM1, SCNN1A, GAREM1, CHD7, MDM2, WDR13, CCL8, SGCE, TPP1, FBLN5, PRAME, RNF130, SERPINF1,
NUPR1, AMDHD2, SLC3A1, FMOD, SRPX, CCL19, VSIG4, RAD23B, COL16A1, FAM120A, ABHD3, CPA3, CDV3, MCTP2, MTUS1, HIRA, NADK, PMEL, MFSD12, CLDN3, SFRP4, EIF5A, MEIS2, KLF5, GNAS,
SNAP23, C1RL, LINC00623, MGRN1, ANK2, STAB1, A2M, DPT, MFAP4, PMP22, APOB, BCL2L2, LGR5, SERPING1, HOXB6, TIMP3, FABP1, PRKAR2B, KRT8, PLN, ZBTB16, LAPTM4B, LCP1, MS4A4A, OTULINL,
LAMP1, CLEC2B, PRRC2C, PAEP, PRDX6, MAGEA4, MAGEA1, ABAT, TSC2, CD209, STXBP1, PGCKA1, FBN1, PRUNE2, NUAK1, KANK2, MLXIP, EGFL6, ZNF106, DSP, PDIA3, MLANA, GANAB, ALB, NMU,
C2CD5, C1orf56, ATP2A3, SULT1A1, NELFCD, SEPHS2, PLEKHM1, PRSS8, FOXO1, TYR, GGCT, GEM, HTR2B, GCG, CFB, TMEM176A, MXRA5, PDXDC1, MAPK1, CHKB, PLTP, MAFB, CADM1, CCL13, BNC2,
HLA-DPA1, GASK1B, UBA1, TMEM106C, SCRIB, MYH11, S100A4, SERTAD2, PTGS2, WAC, SLCO2B1, TNS3, NDUFS6, C3AR1, AOC3, LSM5, YBX3, GDE1, UGDH, SLC20A1, SNX7, IL1R2, MAPK13

Gene set: PORCN
porcupine homolog (Drosophila). This gene belongs to the evolutionarily conserved porcupine (Porc) gene family. Genes of the porcupine family encode endoplasmic reticulum proteins with multiple transmembrane domains. Porcupine proteins are involved in the processing of Wnt (wingless and int homologue) proteins. Disruption of this gene is associated with focal dermal hypoplasia, and the encoded protein has been implicated in cancer. Multiple alternatively spliced transcript variants encoding distinct isoforms have been observed. [provided by RefSeq, Aug 2013] (NCBI Entrez Gene Database, 64840)
Link: https://ncbi.nlm.nih.gov/gene/64840
